# BRD-A41451487_PK-11195_VCAP_24.0_h_160.0_um

Organism: Homo sapiens
Source: Harmonizome dataset LINCS L1000 CMAP Signatures of Differentially Expressed Genes for Small Molecules
Set type: small molecule perturbation
Association: gene-small molecule associations by differential expression of gene following small molecule perturbation
Measurement: gene expression by L1000 assay

Increased expression (26):
- H2AC6 (H2A clustered histone 6)
- LGALS4 (galectin 4)
- TPP1 (tripeptidyl peptidase 1)
- CEACAM6 (CEA cell adhesion molecule 6)
- PCK1 (phosphoenolpyruvate carboxykinase 1)
- GRB10 (growth factor receptor bound protein 10)
- PRKACB (protein kinase cAMP-activated catalytic subunit beta)
- MTSS1 (MTSS I-BAR domain containing 1)
- CHST1 (carbohydrate sulfotransferase 1)
- FNBP1L (formin binding protein 1 like)
- KRT18 (keratin 18)
- CRYBG1 (crystallin beta-gamma domain containing 1)
- TNFSF10 (TNF superfamily member 10)
- INHBB (inhibin subunit beta B)
- MMP9 (matrix metallopeptidase 9)
- SULF1 (sulfatase 1)
- TGFB1 (transforming growth factor beta 1)
- CLDN3 (claudin 3)
- AKR1B10 (aldo-keto reductase family 1 member B10)
- ATP6V1D (ATPase H+ transporting V1 subunit D)
- GCLC (glutamate-cysteine ligase catalytic subunit)
- EAPP (E2F associated phosphoprotein)
- CAT (catalase)
- SLC38A1 (solute carrier family 38 member 1)
- SESN1 (sestrin 1)
- IGFBP3 (insulin like growth factor binding protein 3)

Decreased expression (17):
- LMNB1 (lamin B1)
- AK2 (adenylate kinase 2)
- APP (amyloid beta precursor protein)
- SLC5A6 (solute carrier family 5 member 6)
- FKBP10 (FKBP prolyl isomerase 10)
- CCNF (cyclin F)
- FAS (Fas cell surface death receptor)
- TACSTD2 (tumor associated calcium signal transducer 2)
- LMO4 (LIM domain only 4)
- NAA15 (N-alpha-acetyltransferase 15, NatA auxiliary subunit)
- CKAP4 (cytoskeleton associated protein 4)
- LTF (lactotransferrin)
- KRT6B (keratin 6B)
- POLE2 (DNA polymerase epsilon 2, accessory subunit)
- DNAJC10 (DnaJ heat shock protein family (Hsp40) member C10)
- 1060P11.3
- FUS (FUS DNA/RNA binding protein)
